# Gata3 Determinant Allelic Exclusion GSE115743 1

Organism: Mus musculus
Source: Enrichr library RNAseq Automatic GEO Signatures Mouse
Set type: genes differentially expressed between conditions of a GEO RNA-seq study

Up-regulated or higher (250):
1700048O20Rik, 2610008E11Rik, 9130230L23Rik, Aak1, Abcb10, Abi3, AC109138.1, Actn2, Adcy6, Agfg2, Akap19, Akna, Alg2, Ankrd10, Ankrd16, Ankrd27, Ap3m2, Apoe, Arhgef2, Arid4a, Armc7, Atp13a2, Atp8b2, B130006D01Rik, B3gnt2,
BC017643, Bcl11b, Bcl2l11, Bltp1, Brd1, Brwd1, Cacnb1, Calcoco1, Camkv, Carns1, Cbfa2t3, Ccdc88c, Cd1d1, Cd46, Cdk14, Cep97, Cish, Clcn2, Clec2d, Col9a3, Cpa3, Cpne2, Cxcr4, D2hgdh, Ddit4,
Dedd2, Dgcr6, Dlg4, Duxbl1, Dynlt1c, Dyrk1b, Dzip1, Elovl7, Epha2, Eps8l1, Esco1, Fam117a, Fam13b, Fam89b, Fbrs, Fbxl12, Fbxl20, Fgd2, Fgd4, Fosb, Foxn3, Foxo3, Frmd4a, Ganc, Gata3,
Gbp8, Gfi1, Gimap5, Glcci1, Glis2, Gm12447, Gm12503, Gm15495, GM15662, Gm15710, Gm15821, Gm19931, Gm20695, Gm27152, Gm4202, Gm43720, Gm44212, Gm5134, Gm8108, Gpr25, Gpr65, Gprin3, Gramd1b, Gria3, H2-T7,
Hdac4, Hdac7, Hectd4, Hinfp, Hmgcs2, Hspa1b, Igf1r, Il10ra, Il17rb, Il4ra, Ino80d, Inpp5b, Jade2, Jun, Jund, Kcnh3, Kdm2a, Kdm4b, Kdm5b, Kdm6b, Kifc3, Klhl24, Kmt2a, Kmt5b, Lars2,
Ldb1, Ldlr, Ldlrad4, Lmbr1l, Lpar6, Sap25, Lrp1, Lrrc4b, Ltap1, Manba, Map3k14, Gckr, Mapk8ip3, Mas1, Mau2, Mcl1, Mcoln1, Med13l, Mex3a, Mlxip, Mgat1, mt-Co3, Mxd4, Mxra8, Narf,
Neil1, Nfat5, Nfrkb, Notch1, Notch3, Nwd1, Ocel1, Ogt, Or4e5, Orm2, P2ry1, Padi2, Paip1, Pan3, Patz1, Pbx4, Pcdhga9, Per1, Pgs1, Pik3ip1, Pik3r3, Pitpnc1, Plekha7, Pnpla7, Podnl1,
Ppp1r13b, Ppp1r9b, Prkcz, Pkd1, Prl8a1, Prodh, R3hdm1, Rai1, Ranbp6, Rapgef3, Rbm4, Relch, Rfx5, Rgp1, Rhoh, Rnf41, RP23-74O12.7, Rps6ka2, Rsf1, Scn4b, Sdccag8, Septin4, Sesn3, Sfi1, Sh2d5,
Sla2, Slc12a6, Slc15a4, Slc25a38, Slc27a1, Slc43a2, Slc7a13, Smad3, Smg1, Smim5, Smox, Smurf1, Socs1, Spib, St3gal1, St8sia1, Stat3, Stx5a, Synj2, Tes, Tgfbr1, Tmc6, Tmem121, Tmem191, Tmem86b,
Tnfaip2, Tnrc6c, Traf4, Trbj1-4, Trbv6, Trp53i13, Ubn2, Unc5cl, Usp20, Usp3, Vps13d, Wdr35, Wdr6, Wdr81, Zbtb20, Zfp113, Zfp292, Zfp36l2, Zfp429, Zfp710, Zfp831, Zfp873, Zfp974, Zmym2, Zxda

Down-regulated or lower (250):
Tubb4b, Rpa1, Tenm1, Foxm1, Gm10662, Ppa1, Fancd2, Got2, H1f4, Cdk5rap1, Cdc20, Pdap1, Cdc45, Tacc3, Eif5a2, Racgap1, Usp14, Pola1, Adig, Rars1, Smchd1, Cdca3, Gmds, Spag5, Nolc1,
Exo1, Erh, Ect2, Psmc1, Cks1b, H2ac22, Hells, H3c15, Espl1, Kif20b, Myzap, Ptpn14, Psma4, Phf19, Wdr76, Cenph, Matn2, Pkp4, Vcp-rs, Gm7332, Pbk, Mms22l, H4c2, Hmgn5, H4c12,
Diaph3, Eif2s2, Fignl1, Hirip3, Pask, Fen1, Nucleolin, Gm2897, Slc7a5, Fbxo5, Cabp5, Fam111a, Pfdn6, Nup62, Spc24, Pdia6, Cad, Rrm2, Supt16, Orc1, Hmgb2, Ccnb2, H1f1, Slc43a3, Me2,
Asf1b, Ppil1, Trip13, Pclaf, Saxo6, Hnrnpa3, Cenpe, H2ac13, Sgo1, Ybx3, Pole, H2ax, Aurka, Hspd1, Ccnb1, H3c13, Tpx2, BC055324, Tfdp1, Ldha, Eif2s1, Eif4a3, Snu13, Arhgdia, Nuf2,
4930523C07Rik, Fkbp4, Mid1-ps1, E2f8, H2bc14, Samd1, Pals2, Ncaph, Tcof1, Haus4, H3c8, Cep55, H4c11, Tubb2a, Psmd1, Gars1, Gm9531, Mfap1a, Sapcd2, Mki67, Mis18bp1, Hsp90b1, Snrpd1, Sfxn1, Ctps1,
Fanci, Cd8a, Chaf1a, H3c7, Cd28, Cdk2ap1, Rgs3, H2az1, Mthfd1, Umps, Mcm3, Acp1, Prim1, Dbf4, Ncapg, Tk1, Atad5, Ccne1, Anp32b, Cct7, Uba2, Eif5a, Tssc4, H4c6, E2f2,
Shcbp1, Plcl2, Lmnb1, H2bc9, Calr, Mia2, C1qbp, Atp10a, Pacsin2, Atad2, Ptprf, Cip2a, Slc9a5, Kntc1, Rad54b, Ccdc107, Cdc6, Mcm7, Dock5, Esco2, H4c8, H4c4, Clspn, Mtch2, Ndc80,
Nxn, Smc6, Kif11, Tbl3, H2ac19, Rtkn2, Fpgs, Top2a, Bub1b, Aarsd1, Stil, H4c14, H2bc18, Hsp90aa1, Cdca5, Txn1, Cdc7, Nars1, Ptges3, Cdca7, Tnfrsf8, Ostc, Dlgap5, Gtf2f1, Recql4,
BC030867, Magohb, Nudcd1, Cdc25b, Klhdc4, Gmnn, Slc5a9, Brca1, Plk4, Gm10053, Ssr1, Mthfd2, Sh2d1a, H4c1, Parpbp, Dut, Wars1, Pcna, Gins3, Calm1, Naaa, Gm5891, Nsmce1, H4c3, Mgme1,
Rpap3, Ifit2, Mcm5, Tuba1b, Lyar, Hmmr, Tipin, Tubb5, mt-Nd1, Melk, Tyms, Ska2, Hmgb3, H2ac15, Mcm10, Nup85, Mical1, Nrp1, Slc29a1, Anln, Spc25, Gm7336, Gm45062, Sdf2l1, Ckap2

Study: GSE115743
